CPC006 VCAP 6H-akti-1/2-9.1
Homo sapiens, Enrichr library LINCS L1000 Chem Pert

Set type: genes differentially expressed after treatment with a drug or compound
Resource: https://clue.io/

Up-regulated or higher (104):
- AAGAB (alpha and gamma adaptin binding protein)
- ABI2 (abl interactor 2)
- ABL1 (ABL proto-oncogene 1, non-receptor tyrosine kinase)
- ACBD3 (acyl-CoA binding domain containing 3)
- ACTB (actin beta)
- ADCY3 (adenylate cyclase 3)
- ADH5 (alcohol dehydrogenase 5 (class III), chi polypeptide)
- AKR1C3 (aldo-keto reductase family 1 member C3)
- ALOX5AP (arachidonate 5-lipoxygenase activating protein)
- APOBEC3B (apolipoprotein B mRNA editing enzyme catalytic subunit 3B)
- APOE (apolipoprotein E)
- ARHGAP28 (Rho GTPase activating protein 28)
- ARID4B (AT-rich interaction domain 4B)
- ASPN (asporin)
- BATF (basic leucine zipper ATF-like transcription factor)
- BMP3 (bone morphogenetic protein 3)
- C5 (complement C5)
- CA12 (carbonic anhydrase 12)
- CACYBP (calcyclin binding protein)
- CAPN10 (calpain 10)
- CAPN9 (calpain 9)
- CBFA2T2 (CBFA2/RUNX1 partner transcriptional co-repressor 2)
- CBLL1 (Cbl proto-oncogene like 1)
- CCDC144A (coiled-coil domain containing 144A)
- CCHCR1 (coiled-coil alpha-helical rod protein 1)
- CCNA2 (cyclin A2)
- CDC20 (cell division cycle 20)
- CEP76 (centrosomal protein 76)
- CFAP45 (cilia and flagella associated protein 45)
- CHD5 (chromodomain helicase DNA binding protein 5)
- CHRDL1 (chordin like 1)
- CIZ1 (CDKN1A interacting zinc finger protein 1)
- CLCN7 (Cl-/H+ antiporter 7)
- CLPX (caseinolytic mitochondrial matrix peptidase chaperone subunit X)
- CLTA (clathrin light chain A)
- CNPY3 (canopy FGF signaling regulator 3)
- COL1A1 (collagen type I alpha 1 chain)
- COPS7B (COP9 signalosome subunit 7B)
- COPS8 (COP9 signalosome subunit 8)
- COQ8A (coenzyme Q8A)
- CYP39A1 (cytochrome P450 family 39 subfamily A member 1)
- DBP (D-box binding PAR bZIP transcription factor)
- DLGAP1 (DLG associated protein 1)
- DLGAP4 (DLG associated protein 4)
- DNMT3L (DNA methyltransferase 3 like)
- DNPEP (aspartyl aminopeptidase)
- DSG2 (desmoglein 2)
- EHD2 (EH domain containing 2)
- EP400 (E1A binding protein p400)
- EPPK1 (epiplakin 1)
- ERBB3 (erb-b2 receptor tyrosine kinase 3)
- FOXI1 (forkhead box I1)
- GAR1 (GAR1 ribonucleoprotein)
- GMNN (geminin DNA replication inhibitor)
- GNB5 (G protein subunit beta 5)
- GPR12 (G protein-coupled receptor 12)
- HIGD1B (HIG1 hypoxia inducible domain family member 1B)
- HOXC10 (homeobox C10)
- HUNK (hormonally up-regulated Neu-associated kinase)
- HUS1 (HUS1 checkpoint clamp component)
- IGHM (immunoglobulin heavy constant mu)
- IL22RA1 (interleukin 22 receptor subunit alpha 1)
- ING1 (inhibitor of growth family member 1)
- INO80B (INO80 complex subunit B)
- IPPK (inositol-pentakisphosphate 2-kinase)
- JUN (Jun proto-oncogene, AP-1 transcription factor subunit)
- KCNJ5 (potassium inwardly rectifying channel subfamily J member 5)
- KCNK1 (potassium two pore domain channel subfamily K member 1)
- KLHL27 (kelch like family member 27)
- KLHL9 (kelch like family member 9)
- KNG1 (kininogen 1)
- KRIT1 (KRIT1 ankyrin repeat containing)
- MAP2K2 (mitogen-activated protein kinase kinase 2)
- MEAK7 (MTOR associated protein MEAK7)
- MEIS3P1 (Meis homeobox 3 pseudogene 1)
- MNAT1 (MNAT1 component of CDK activating kinase)
- MTMR7 (myotubularin related protein 7)
- NAXD (NAD(P)HX dehydratase)
- NBR1 (NBR1 autophagy cargo receptor)
- NCR3 (natural cytotoxicity triggering receptor 3)
- NOTCH1 (notch receptor 1)
- NPHP4 (nephrocystin 4)
- NPRL3 (NPR3 like, GATOR1 complex subunit)
- NRF1 (nuclear respiratory factor 1)
- OSBPL7 (oxysterol binding protein like 7)
- PKP3 (plakophilin 3)
- PLA2G2E (phospholipase A2 group IIE)
- PRAF2 (PRA1 domain family member 2)
- PRG4 (proteoglycan 4)
- PRKCI (protein kinase C iota)
- PRPF18 (pre-mRNA processing factor 18)
- PSMA7 (proteasome 20S subunit alpha 7)
- PTGDR (prostaglandin D2 receptor)
- SASH3 (SAM and SH3 domain containing 3)
- SCYL3 (SCY1 like pseudokinase 3)
- SMARCA4 (SWI/SNF related BAF chromatin remodeling complex subunit ATPase 4)
- SOX11 (SRY-box transcription factor 11)
- SPACA9 (sperm acrosome associated 9)
- SPINK2 (serine peptidase inhibitor Kazal type 2)
- STX1A (syntaxin 1A)
- TAX1BP1 (Tax1 binding protein 1)
- TCF12 (transcription factor 12)
- TRIM13 (tripartite motif containing 13)
- XK (X-linked Kx blood group antigen, Kell and VPS13A binding protein)

Down-regulated or lower (70):
ABHD2, ABHD5, AGFG2, AKR1C1, ANO10, ANXA5, APBA2, APEH, ARFRP1, ATP6V1D, ATXN7L1, BAHD1, BCL7A, BNC2, BTC, C22orf31, C8orf44, CAMK2A, CAPN2, CBR3, CDC14B, CEACAM21, CHI3L1, CLPTM1, CNOT4,
COASY, CSRNP2, DCTN3, DDR1, DHX29, DICER1, DPP6, DRD3, EDA, EED, ENPP1, ERP44, ESS2, ETV6, FTCD, GAS7, GCAT, GFER, GIP, GMIP, HEATR1, HFE, HGFAC, HNRNPL, HS3ST1,
ICAM3, IPO7, LINC00652, LPGAT1, LYRM1, MRPL19, NOP14-AS1, NPC1, PLK1, PSMG1, RFX5, RXYLT1, SESN1, SOX4, TMEM248, UBE2A, UBE3B, WASHC3, ZSCAN12, ZYX
